Gene set: MEST
Organism: Homo sapiens
Source: Harmonizome dataset CM4AI KOLF21J CRISPRi Gene Perturbation Atlas
Set type: gene perturbation
Association: gene-gene perturbation associations by differential expression of gene A following perturbation of gene B
Measurement: gene expression by RNA-seq
mesoderm specific transcript. This gene encodes a member of the alpha/beta hydrolase superfamily. It is imprinted, exhibiting preferential expression from the paternal allele in fetal tissues, and isoform-specific imprinting in lymphocytes. The loss of imprinting of this gene has been linked to certain types of cancer and may be due to promotor switching. The encoded protein may play a role in development. Alternatively spliced transcript variants encoding multiple isoforms have been identified for this gene. Pseudogenes of this gene are located on the short arm of chromosomes 3 and 4, and the long arm of chromosomes 6 and 15. [provided by RefSeq, Dec 2011] (NCBI Entrez Gene Database, 4232)

Increased expression (251):
LAMA4, FAM43B, TBC1D28, IDI2, HGD, IL18R1, EBF4, ARGFX, TMEM151A, KCNS1, DUSP29, GTF2A1L, HAMP, HAL, TMEM86B, LCT, NFAM1, ZNF285, PHF24, ADAM20, CAPN14, IZUMO1, GOLGA8H, SLC51B, PRRT1B,
FCER1G, WEE2, VTCN1, ESPNL, SELL, CSAG3, KIF2B, C3AR1, GALR3, TSHZ1, PTGS2, CYP26A1, HBB, MYBPC3, B3GNT8, TSPAN1, OR2G3, A1CF, MMP12, DUSP9, LTB4R2, PODN, DDX53, LHX6, TAF9B,
NR4A2, MYL3, ICAM5, PLCZ1, NMUR2, ROPN1L, ITIH6, NLRP6, EPHB3, SLC2A2, WNK4, CRX, GGT6, GPR75, SIX6, TMEM235, CARD18, SCG2, SLC26A4, SCRT2, GGACT, OR8A1, NXPE4, FAM90A24, PRB4,
PCDHA7, PCDHA3, RAB44, SECTM1, PVRIG, LBHD1, PCDHB11, P2RY8, SPINK4, PPBP, GPR83, SCNN1G, PLXNB3, IL16, SPINT3, ARSF, RFPL3, CXCL2, CNTN6, ARHGAP36, SLC15A5, NANOS3, PTH, PCDHB7, ZNF467,
HORMAD1, IL1RN, GJB3, UCP1, FOXR1, CACNG1, CDH15, CFAP47, C8G, KCNV1, ZC3H12D, GDPD3, DMRT1, DEFA5, TMEM31, NCR3, ASTL, SLC22A24, SNX31, FIBIN, CCDC190, C2CD4B, PCDHGA2, ERFE, MUCL1,
P2RY13, DHH, CTRB1, PSG4, LOXHD1, PPP1R27, SYT15B, STRC, CPNE8-AS1, GJC2, SLC36A2, BHLHA15, GOLGA8N, MZB1, LY6L, KCNA3, MYLK2, MOBP, ORM2, RBBP8NL, LY6G6D, SLC25A34, DEFB135, MUCL3, GPR142,
SIDT1, ZNF726, HSPB7, KPNA7, KCNC2, GABRD, CABP5, PCDHGB4, LRRC46, KRTAP5-11, ZNF703, AGR2, BIN2, CD86, DYDC1, LRRC74A, CYP2C19, PATE3, SLITRK6, AMER3, PLGLB1, KCNK3, HSD17B13, CXCR4, CATIP,
CYSLTR1, LCN1, S100A14, KLHL6, AQP7, TIGD3, HJV, GOLGA6B, SYNE3, PLAAT4, SPATA46, NPFFR1, OSBPL7, FAM47E, ITPRID1, RABAC1, B3GALNT1, GATM, SPTBN5, SMIM26, PTGIS, CMIP, RHOH, C1R, KLHL4,
PMAIP1, KCND2, OAF, ADGRE3, MYCT1, TTC9B, KLK5, MT1X, PWP1, FRMPD4, TIMM8B, ANGPT1, GORAB, CDC34, GRB14, KDM5A, ARSI, UBL7, PLA2G15, HNF4A, ATP5MGL, NUDT17, CFAP53, CLUL1, PSMB9,
CAMK2G, PACS2, CEP55, TET3, ZBTB49, APLP2, ARL8B, LOXL3, LAMB2, NOL6, MANBA, PARP2, PACRG, GAS7, GALNT13, LAT, KIF23, COLQ, SMARCAL1, CLDND2, RXYLT1, TOM1, DCAF7, WEE1, ALDH7A1,
CRB2

Decreased expression (122):
STBD1, ADGRB1, INHBC, CD5, TSKS, CD8B, POLR2J2, ABCA10, CLIP4, IDO2, SPATA32, ITIH4, CHN1, PROKR1, TMEM213, ZNF696, SULT6B1, IKZF3, AIPL1, ZNF324B, TWIST1, EBI3, RASGRF1, KCNRG, C19orf38,
CD226, SERPINA10, CRIP1, EBF2, LMO1, SFRP4, ARMC5, APOBEC2, TPPP3, EMILIN3, KCNQ1, AVPR1B, KASH5, DEFB131B, PCDHGA1, BTG4, LECT2, CPA6, IL1R1, OR2A12, F5, BST1, TAFA2, RHBDF1, VCF2,
RPS24, GDPGP1, DNASE1, TRIP10, ACP6, AGER, CHCHD2, FCF1, TWF2, RPL26, ZHX2, FYRD1, PCDHGA10, PELO, TUBA8, FNDC5, PLAC8, SLC12A5, GCC2, FLYWCH2, MAP6, ARG1, ABCG4, COL16A1, TRIM73,
CSRNP1, JAGN1, ZNF821, PSD4, ZNF222, SLC2A14, FAAP24, SKIDA1, CCT5, APELA, RSL24D1, CDH1, PPP1R13L, ASS1, INKA1, EMC7, ANKRD13D, RHOG, CLDN7, PEX16, MINDY4, ERLIN1, ALDH2, PTPN1, MCTP2,
PELI2, ETNK2, DMWD, PSMB8, FLNA, MEST, CYB561D1, CLDN18, TMEM121B, NEIL3, NACA, PDS5A, SNX22, DMPK, BCL2L14, HINFP, ESPN, ELN, RPS14, MRPS11, BAIAP2L2, SRPK1
